# Increased/decreased drug resistance in KMS-28BM, selinexor 125.0 nM

Organism: Homo sapiens
Source: BioGRID ORCS
Library: Brunello (human) (CRISPRn, knockout, Cas9)
Format: Pool, positive and negative selection
Genes scored: 19115
Analysis: CRISPRBetaBinomial
Hit criterion: Score.2 (p-Value) < 0.01
Study: Kwanten B (2023), PMID 36731340

Hit genes with a positive lfc show increased resistance to selinexor|Hit genes with a negative lfc show increased sensitivity to selinexor

Hits (348):
TNPO1, SMAD4, BMPR1A, NCOR1, DDA1, LCMT1, NFKBIA, SYNCRIP, ACVR1, PSENEN, MECR, AZIN1, TKT, HMGB1, ALAD, PPME1, HMGB2, CDK18, SPRED2, SHMT2, CYLD, SMAD1, NEO1, TECR, PTMA,
PDCD10, CDC42, TMEM60, FBXW7, SSX7, ZNF668, SENP1, RCE1, ZBP1, TAF4B, GPATCH11, CNIH1, CCDC47, DUSP6, TFE3, HDAC7, RBP1, PGP, SPARCL1, ARHGAP1, TNFRSF1B, FAM120A, STARD7, HECA, PIGO,
CLUH, CRYBB1, COIL, TP53TG3, CYB5R4, TSSK1B, DHX32, PACRG, C2orf80, GPR18, DNAAF9, CIP2A, AMY1C, EMCN, OR2M7, UNC13B, NCAPG2, NUDT17, FOXJ2, CT47B1, NAGLU, TMEM72, TOMM7, DRG1, CETN2,
TM2D3, PEX2, LIMS4, PIGC, ZNF639, CFAP92, ERICH1, PEX11G, ACVR1C, WNT8A, ARFGAP1, CLIC6, OR11H12, MYF5, IL17D, PTGES3L-AARSD1, SLC2A14, SPOPL, CIMIP4, WDTC1, UGT2B11, TMPRSS5, NPC1L1, THAP2, WDR17,
CRYAA, EREG, ZC3H12D, CHRM2, CDK4, ZMYND15, ITGB1, SPINK13, FOXA2, VTI1B, VWA5B1, TAGLN, SAMD4A, ATP13A2, HDAC5, PPM1K, P2RX5, ZNF730, CHM, KBTBD13, RIC3, CNOT9, XPO7, HERC6, SULT1A1,
CALHM2, PTX4, SLC51A, FOXL3-OT1, PLEKHB2, BTG1, TAGLN3, TCTA, ALG10, LY86, FGD6, OR6C75, MPP4, EPHX4, H4C16, SLC25A51, PRMT8, CPZ, SPMIP1, CCL14, VAC14, TRADD, CST3, SHMT1, CDC25C,
PSG6, KIF19, PYCR3, SRBD1, TRMT44, SARNP, ADGRF3, LFNG, OR14J1, KRT9, ARHGEF10L, Non-Targeting, LATS1, DENND2B, SLC25A17, TMEM91, ASB15, RPS6KA2, OR2AG2, CTSF, FAM171A1, ZSCAN5A, ZBED4, POU4F1, GYG2,
OR2L8, AMFR, CD96, OR52E2, RNF122, LEP, ITPA, PLEKHJ1, IFNA7, PUS1, H2AC6, CCAR1, NRCAM, RNASET2, RBFOX1, CSAD, TMEM115, ALX3, CHAT, LHPP, NBPF4, CTAGE4, OCA2, UBR2, ZFP42,
ZNF274, HSFX1, OR4C11, NBPF10, PER1, MMP15, KCNJ5, GET4, IFNW1, BICDL1, FNIP2, FERD3L, NTN1, GCKR, CD40, CYB561A3, TCEAL3, APOBEC3D, GNRH2, RCOR2, CORT, FGFRL1, ZNF420, ZEB2, POTEH,
TXNDC2, PIEZO2, CSNK2A2, EID3, CLDND2, GSTM2, RAPH1, TNF, PAN3, LRPAP1, USP17L25, SPOCK3, CHMP2B, TCEAL2, HMX3, TMBIM4, LRRC8A, GNG5, TPSB2, OR52K2, PLP1, OR5T3, IQCF2, EBI3, FYTTD1,
HEY1, NME6, SLC15A4, SSH2, CORO7, EBF2, CYBC1, ARMH4, KLHDC8B, RGS7, PIP4P1, EDN2, SERAC1, EVI2A, BIRC2, FAM135A, PUS10, TMEM243, SLC25A42, SFXN5, STAMBPL1, FAM194C, COQ6, H2AC16, SLC22A4,
TSC22D1, JPH3, IKZF4, C10orf120, SPOP, RBM48, UXS1, RIGI, INTS3, UGT8, NUDT2, ISLR2, USF1, PRR20B, UBE2E1, PHYHIPL, NCAM1, UBE2B, RWDD4, SPMIP8, GCSAM, RPP14, RB1, ZBTB32, ADAP2,
PHF3, AK6, ADGRF1, STK35, OR51Q1, SAPCD1, EPC1, TIMM8A, ACTRT1, TPCN1, PUM1, PRDM14, CCNI, LRIG1, LSM1, CBX1, DCAF13, CAMK1G, UBE3A, SLC39A7, MMP1, MAPK14, HBS1L, MTERF2, LIG1,
OR5H6, UCK2, BIRC6, ZFYVE16, IDO2, DDX39B, CDK19, ZNF593, ZC3HC1, ZNF740, EPC2, RPL28, DYM, RAD54L2, SCLY, METTL23, ZEB1, SCNM1, ASB7, PRMT7, HNRNPF, DDX19B, UBP1

Cells: KMS-28BM (Lymphoma or Leukaemia Cell Line)
Setup: Drug Exposure, 42 Days, selinexor 125.0 nM
Phenotype: response to chemicals
